CPC006 HA1E 6H-BRD-K26664453-10.0
Homo sapiens, Enrichr library LINCS L1000 Chem Pert

Set type: genes differentially expressed after treatment with a drug or compound
Resource: https://clue.io/

Up-regulated or higher (78):
- ADH5 (alcohol dehydrogenase 5 (class III), chi polypeptide)
- AKT3 (AKT serine/threonine kinase 3)
- ARID1A (AT-rich interaction domain 1A)
- ASRGL1 (asparaginase and isoaspartyl peptidase 1)
- C2CD5 (C2 calcium dependent domain containing 5)
- C5 (complement C5)
- C6orf62 (chromosome 6 open reading frame 62)
- CCNA2 (cyclin A2)
- CCNF (cyclin F)
- CCT6A (chaperonin containing TCP1 subunit 6A)
- CD33 (CD33 molecule)
- CD4 (CD4 molecule)
- CDC25B (cell division cycle 25B)
- CDK6 (cyclin dependent kinase 6)
- CGREF1 (cell growth regulator with EF-hand domain 1)
- CHIC2 (cysteine rich hydrophobic domain 2)
- CLEC11A (C-type lectin domain containing 11A)
- CLEC4A (C-type lectin domain family 4 member A)
- COCH (cochlin)
- CREM (cAMP responsive element modulator)
- CYP2W1 (cytochrome P450 family 2 subfamily W member 1)
- DENR (density regulated re-initiation and release factor)
- EDNRA (endothelin receptor type A)
- EHD2 (EH domain containing 2)
- EMILIN1 (elastin microfibril interfacer 1)
- EP300 (EP300 lysine acetyltransferase)
- EPN2 (epsin 2)
- ERC2 (ELKS/RAB6-interacting/CAST family member 2)
- FZD9 (frizzled class receptor 9)
- GABRP (gamma-aminobutyric acid type A receptor subunit pi)
- GAL (galanin and GMAP prepropeptide)
- GCM2 (GCM transcription factor 2)
- GDI2 (GDP dissociation inhibitor 2)
- GNAI2 (G protein subunit alpha i2)
- GP9 (glycoprotein IX platelet)
- GPER1 (G protein-coupled estrogen receptor 1)
- HK1 (hexokinase 1)
- HS2ST1 (heparan sulfate 2-O-sulfotransferase 1)
- HSD17B11 (hydroxysteroid 17-beta dehydrogenase 11)
- IDH1 (isocitrate dehydrogenase (NADP(+)) 1)
- IDH2 (isocitrate dehydrogenase (NADP(+)) 2)
- ITGB3 (integrin subunit beta 3)
- JUN (Jun proto-oncogene, AP-1 transcription factor subunit)
- KCNF1 (potassium voltage-gated channel modifier subfamily F member 1)
- KLK3 (kallikrein related peptidase 3)
- MCOLN1 (mucolipin TRP cation channel 1)
- MNAT1 (MNAT1 component of CDK activating kinase)
- NPEPL1 (aminopeptidase like 1)
- NR2F6 (nuclear receptor subfamily 2 group F member 6)
- PCNX1 (pecanex 1)
- PKLR (pyruvate kinase L/R)
- PKP3 (plakophilin 3)
- PLXDC1 (plexin domain containing 1)
- PLXNA1 (plexin A1)
- PMPCA (peptidase, mitochondrial processing subunit alpha)
- PNLIPRP2 (pancreatic lipase related protein 2 (gene/pseudogene))
- POLD4 (DNA polymerase delta 4, accessory subunit)
- PPM1H (protein phosphatase, Mg2+/Mn2+ dependent 1H)
- PRX (periaxin)
- PSMA7 (proteasome 20S subunit alpha 7)
- PTBP2 (polypyrimidine tract binding protein 2)
- PTK2B (protein tyrosine kinase 2 beta)
- REEP4 (receptor accessory protein 4)
- RGS5 (regulator of G protein signaling 5)
- RPA1 (replication protein A1)
- RPA2 (replication protein A2)
- RPL18 (ribosomal protein L18)
- SIKE1 (suppressor of IKBKE 1)
- SMC1A (structural maintenance of chromosomes 1A)
- SNCA (synuclein alpha)
- SRGN (serglycin)
- SSTR3 (somatostatin receptor 3)
- ST3GAL6 (ST3 beta-galactoside alpha-2,3-sialyltransferase 6)
- TBC1D31 (TBC1 domain family member 31)
- TFDP1 (transcription factor Dp-1)
- TM2D3 (TM2 domain containing 3)
- TMEM267 (transmembrane protein 267)
- WIPI1 (WD repeat domain, phosphoinositide interacting 1)

Down-regulated or lower (90):
AAK1, ABHD2, AGFG1, AGFG2, AKR1B1, ALDH7A1, AMACR, ANKRA2, ANXA11, APMAP, ARHGAP25, ARHGAP28, ARID5B, ASPH, BZW1, C11orf71, C22orf31, CA12, CACNG4, CACNG5, CARMIL1, CCDC30, CCDC59, CCDC85C, CCL18,
CDC14B, CDC40, CDK7, CENPC, CHD8, CHI3L1, CHRM2, COPS7B, CPD, CPNE6, CPOX, CUL4B, CUL5, CYP21A2, DGCR11, DPP6, DRAM1, EED, EGFL6, EHMT1, EML3, EXT2, FAM120A, FAM131B, FAM149B1,
FGF5, FTCD, GABRQ, GBP1, GNA11, GRAMD4, GRIA4, GYPA, HCN2, HFE, HLA-DMA, HOMER2, HS3ST1, HSPG2, INSIG1, ITGB3BP, JPT2, KLHL21, LDLRAD4, LINC01565, LPGAT1, NPR1, PAK1, PDE4DIP, PGRMC1,
PRCP, PTPN1, RGS2, SESN1, SH3BP5, SMNDC1, SPDL1, TAF4, TMEM106C, TSKU, UBQLN2, VPS26C, ZNF586, ZNF821, ZNF83
